GGTI-297
Homo sapiens, Harmonizome dataset LINCS L1000 CMAP Chemical Perturbation Consensus Signatures

Set type: small molecule perturbation
Association: gene-small molecule associations by differential expression of gene following small molecule perturbation
Measurement: gene expression by L1000 assay

Increased expression (1):
- TRAPPC6A (trafficking protein particle complex subunit 6A)

Decreased expression (1):
PURG
